Organism: Homo sapiens
Source: Harmonizome dataset LINCS L1000 CMAP CRISPR Knockout Consensus Signatures
Set type: gene perturbation
Association: gene-gene associations by differential expression of gene A following perturbation of gene B
Measurement: gene expression by L1000 assay

Increased expression (250):
HSPB1, S100P, TCN1, HSPA1A, NEBL, PLCB1, CXCL1, LCN2, YBX3, MAL, MGP, XIC, STC1, EPCAM, SSBP2, CXCL5, MX1, TFF1, PRKCA, TRIM29, PRAME, DKK1, GPM6B, GPRC5A, IGFBP2,
IFI27, SLC12A2, EGR1, SERPINB2, TMX4, ASS1, HSPA2, OSR2, TACSTD2, ROBO1, ALDH1A1, CDH1, KRT19, IGFBP5, WFDC2, COCH, ADAMTS1, PTCH1, COG7, TXLNA, SPOCK1, DEFB1, SLC39A4, TPPP3, DST,
KLK11, SYT1, CALB1, CDK5RAP3, PER1, FGF13, AUTS2, GNAS, CHGB, HSPH1, LEF1, TARBP1, SERPINA1, KLK6, SVIL, INSR, MYO5C, LCK, CXCL8, MMP7, FAM171A1, SCNN1A, TGM2, TNFAIP3, LAMB1,
F5, ZNF318, SERPINA5, ASAP2, IRS2, KLK10, GPATCH8, PSCA, PCDH9, LETMD1, KYNU, RRBP1, FXR1, USP18, OGA, CHRNA3, BAZ2B, KDELR3, FOSL2, SLC18A1, ISG20, PMEPA1, SLC5A6, TUBB2B, TAC1,
UPF2, SCD5, SERINC5, AKR1C2, AOPEP, IL6ST, HSP90B1, AMT, ALDH1A3, CAMK2N1, ITGB4, OPHN1, GPX2, HAND2-AS1, CAPN3, LAMC2, COL15A1, KRT13, GALNT2, BIK, BCR, DHTKD1, TUBB2A, RNF167, HDLBP,
GABRP, RUNX1T1, NOP56, PCP4, SPRR3, TRIOBP, PLCB4, AKAP12, CST1, TBL1X, ITIH5, POU2AF1, SRPX2, LAMA3, CHPT1, BAG3, PPP1R15A, PCBD1, CHST11, PABPC4, MTUS1, RRAGD, SOBP, INAVA, CSTA,
FKBP5, JARID2, THSD7A, ALB, MID1, RNASET2, GOLGB1, MLXIP, DHRS3, JUNB, PTGES, INPP4B, NINL, PAN2, KRT81, DNMBP, SPATS2L, KLHL24, SELE, KMT2A, KRT6A, CRYBG1, MVP, QPCT, ROCK2,
MEIS2, PABPC3, TACC2, ZMYND8, RELB, CFB, AFTPH, CYP1B1, PHIP, BMP4, GAB2, CX3CL1, MKNK2, TGFBI, PLTP, LTF, PEG10, TBC1D1, PNMA8A, CERS6, LZTS3, DNAJB2, SPTBN1, HSPD1, H1-0,
PBX3, CTSH, BLNK, TJP2, SERPINB1, TBC1D8, VCAN, EIF6, STAT1, ALDH3B1, ZFP36L2, SPR, HSPA12A, LGR5, FLI1, CSRP2, POU4F1, PTBP3, EIF5B, MYO5A, DLST, PEG3, RHCG, PSAP, CYTH1,
ARAP2, DIPK1A, EFHC1, CAPNS1, NKX3-1, OLFML3, MAN1C1, TRAF3IP2, MEIS1, GDI2, LYST, ZKSCAN1, RARRES1, OFD1, SF3A1, RHOB, CLTB, OGDHL, PARD3, XPC, SOX4, ECPAS, SSX1, COPS7A, LAMA4

Decreased expression (250):
ADO, DNAJA3, HOPX, CHI3L1, CA2, TMSB15A, SRGN, SPP1, GGH, MICAL2, MAD2L1, FST, TIMM22, ENPP1, RPA3, LCP1, EVI2A, RPS4Y1, CD36, RNASE1, TXNDC9, LGALS1, CCL8, LY96, SGK1,
TNNT1, CPB1, TYROBP, NPY1R, SPINK2, FABP4, TMEM165, GSTM3, CCL2, NNMT, CRIP2, TEX30, COMMD8, EGR2, SLC38A1, NXT2, CEL, BEX3, HSD17B2, ACAT2, DCK, SUB1, TIMP3, CEBPA, CXCL9,
MYBL1, LEPROTL1, WDR7, EIF1AY, GPNMB, POLE2, S100A4, TSPAN4, NDUFB6, LSM5, PRDX4, SLC20A1, IMPA2, RTN2, GAS1, CD52, TGFB1, HINT1, NUDT9, SPTSSA, PCLAF, ZG16, TFEC, TMEM126B, SIKE1,
TSPAN13, MMP9, ASF1A, COMP, CALR, RPRD1A, TMEM70, SH3BGRL, CXCL14, PAM16, SEH1L, WTAP, SLC75A1, HTRA1, ATF1, LRRC15, LRRC17, BNIP3, PID1, P3H2, CRIM1, SLC30A1, CNOT7, EMP3, RSAD2,
TPGS2, TOB1, LST1, RLIG1, PTPRE, CAPZA2, UGT2B17, TIPRL, MDFIC, APOC1, IGSF6, PHACTR2, PGRMC2, ZCCHC10, PSMD10, FGFR3, LIN7C, PCK1, TAGLN, CGRRF1, UGT2A3, PRKAR2B, ZFPM2, SLC26A3, NPR3,
CYTL1, NRGN, ADAM9, LSM1, DGKZ, CDK1, CTSD, CD320, SKP1, PHTF2, C1QA, BCAT2, SIVA1, TMEM38B, RAD51AP1, PSTPIP2, GUCA2A, GJA1, KCNE4, SMYD3, PLA2G7, TMX1, HPGDS, PSMA1, THAP12,
PIGN, PAQR3, ITGB2, CDCA4, LAPTM4B, TSPAN12, SAR1B, RBX1, HAUS3, ANKRD46, CCND2, SKIC8, PLEKHM1, C4BPA, LY6E, TMEM14A, H2AZ1, NINJ2, HMGB3, RCN2, COPS4, MED7, TK1, RP2, DPYSL3,
CYB5A, SAMSN1, TMEM158, FASN, COX7A2, LRRC40, BDNF, CBR4, ABCC4, STK17A, AKAP7, CACNA2D2, EIF4E, COL10A1, NDUFA7, HSPA13, IGF2BP3, LRP12, MS4A12, SLC37A4, TNFAIP6, CTSS, COMMD10, SLFN12, CXCL10,
RMI1, FPR3, GMFB, ZWINT, ACSL4, HADHA, COX17, TMED7, ARL6IP1, CRYZ, PSPH, VBP1, SERPINE2, SCRG1, MRPL11, C1orf174, TMEM14B, ZDHHC13, ERI2, SRI, GLRX2, PDLIM3, DNAJB14, MTCH2, NOTCH2NLA,
DCTPP1, NUPR1, CBX3, CDH13, NRBF2, TNNI1, PLEKHF2, DYNLT1, LSM6, EEF1E1, COXFA4, SNRPG, CEP15, MT3, OIP5, BSG, GBP1, AP1AR, FRZB, TXNL1, PDHX, TMA16, BET1, FSTL1, RPL39L

Gene list: ACE
angiotensin I converting enzyme. This gene encodes an enzyme involved in catalyzing the conversion of angiotensin I into a physiologically active peptide angiotensin II. Angiotensin II is a potent vasopressor and aldosterone-stimulating peptide that controls blood pressure and fluid-electrolyte balance. This enzyme plays a key role in the renin-angiotensin system. Many studies have associated the presence or absence of a 287 bp Alu repeat element in this gene with the levels of circulating enzyme or cardiovascular pathophysiologies. Multiple alternatively spliced transcript variants encoding different isoforms have been identified, and two most abundant spliced variants encode the somatic form and the testicular form, respectively, that are equally active. [provided by RefSeq, May 2010] (NCBI Entrez Gene Database, 1636)
Link: https://ncbi.nlm.nih.gov/gene/1636
